Organism: Homo sapiens
Source: Enrichr library LINCS L1000 Chem Pert
Set type: genes differentially expressed after treatment with a drug or compound
Resource: https://clue.io/

Up-regulated or higher (97):
- HMGCS1 (3-hydroxy-3-methylglutaryl-CoA synthase 1)
- MAP7 (microtubule associated protein 7)
- LY75 (lymphocyte antigen 75)
- MSMO1 (methylsterol monooxygenase 1)
- H2BC5 (H2B clustered histone 5)
- GULP1 (GULP PTB domain containing engulfment adaptor 1)
- TFF1 (trefoil factor 1)
- DUSP6 (dual specificity phosphatase 6)
- SERPINB1 (serpin family B member 1)
- IRS2 (insulin receptor substrate 2)
- CYB561 (cytochrome b561)
- RNASE4 (ribonuclease A family member 4)
- SULT1C2 (sulfotransferase family 1C member 2)
- AGTR1 (angiotensin II receptor type 1)
- SLC19A2 (solute carrier family 19 member 2)
- MINDY1 (MINDY lysine 48 deubiquitinase 1)
- TFPI (tissue factor pathway inhibitor)
- DYNLT3 (dynein light chain Tctex-type 3)
- FOXO4 (forkhead box O4)
- H2AC6 (H2A clustered histone 6)
- CD55 (CD55 molecule (Cromer blood group))
- TIPARP (TCDD inducible poly(ADP-ribose) polymerase)
- IGFBP7 (insulin like growth factor binding protein 7)
- MAF (MAF bZIP transcription factor)
- TPP1 (tripeptidyl peptidase 1)
- FGG (fibrinogen gamma chain)
- TOX3 (TOX high mobility group box family member 3)
- P4HTM (prolyl 4-hydroxylase, transmembrane)
- COBL (cordon-bleu WH2 repeat protein)
- NET1 (neuroepithelial cell transforming 1)
- TSPAN13 (tetraspanin 13)
- DAB2 (DAB adaptor protein 2)
- FZD5 (frizzled class receptor 5)
- NEAT1 (nuclear paraspeckle assembly transcript 1)
- AREG (amphiregulin)
- NAV2 (neuron navigator 2)
- CCNG2 (cyclin G2)
- RGS1 (regulator of G protein signaling 1)
- VNN1 (vanin 1)
- LAMA3 (laminin subunit alpha 3)
- NUPR1 (nuclear protein 1, transcriptional regulator)
- LXN (latexin)
- ABHD4 (abhydrolase domain containing 4, N-acyl phospholipase B)
- BANK1 (B cell scaffold protein with ankyrin repeats 1)
- ETV1 (ETS variant transcription factor 1)
- FUCA1 (alpha-L-fucosidase 1)
- ABCC3 (ATP binding cassette subfamily C member 3)
- CTSA (cathepsin A)
- MAFF (MAF bZIP transcription factor F)
- STK39 (serine/threonine kinase 39)
- LMBRD1 (LMBR1 domain containing 1)
- AGR2 (anterior gradient 2, protein disulphide isomerase family member)
- GPX1 (glutathione peroxidase 1)
- BASP1 (brain abundant membrane attached signal protein 1)
- VAT1 (vesicle amine transport 1)
- LDLR (low density lipoprotein receptor)
- H1-0 (H1.0 linker histone)
- INSIG1 (insulin induced gene 1)
- SLC2A10 (solute carrier family 2 member 10)
- SGK1 (serum/glucocorticoid regulated kinase 1)
- TNFSF10 (TNF superfamily member 10)
- S100A14 (S100 calcium binding protein A14)
- PIK3IP1 (phosphoinositide-3-kinase interacting protein 1)
- TXNIP (thioredoxin interacting protein)
- TM9SF3 (transmembrane 9 superfamily member 3)
- IDS (iduronate 2-sulfatase)
- AKR1C3 (aldo-keto reductase family 1 member C3)
- BIK (BCL2 interacting killer)
- PTPRN2 (protein tyrosine phosphatase receptor type N2)
- NSDHL (NAD(P) dependent 3-beta-hydroxysteroid dehydrogenase NSDHL)
- SLC1A1 (solute carrier family 1 member 1)
- GPNMB (glycoprotein nmb)
- PDLIM5 (PDZ and LIM domain 5)
- SELENOP (selenoprotein P)
- DNAJC12 (DnaJ heat shock protein family (Hsp40) member C12)
- DHCR7 (7-dehydrocholesterol reductase)
- IFI27 (interferon alpha inducible protein 27)
- CEACAM5 (CEA cell adhesion molecule 5)
- DNASE1L1 (deoxyribonuclease 1 like 1)
- TM4SF1 (transmembrane 4 L six family member 1)
- HTATIP2 (HIV-1 Tat interactive protein 2)
- DST (dystonin)
- ABAT (4-aminobutyrate aminotransferase)
- MLPH (melanophilin)
- EFNB2 (ephrin B2)
- S100P (S100 calcium binding protein P)
- TSPAN8 (tetraspanin 8)
- CEACAM6 (CEA cell adhesion molecule 6)
- QPCT (glutaminyl-peptide cyclotransferase)
- ITGB5 (integrin subunit beta 5)
- GRIA2 (glutamate ionotropic receptor AMPA type subunit 2)
- NPC1 (NPC intracellular cholesterol transporter 1)
- SYBU (syntabulin)
- CETN2 (centrin 2)
- SIK1 (salt inducible kinase 1)
- SQSTM1 (sequestosome 1)
- HPGD (15-hydroxyprostaglandin dehydrogenase)

Down-regulated or lower (73):
- SST (somatostatin)
- MLLT11 (MLLT11 transcription factor 7 cofactor)
- ENC1 (ectodermal-neural cortex 1)
- RFC2 (replication factor C subunit 2)
- IPO13 (importin 13)
- CTNNAL1 (catenin alpha like 1)
- REG1A (regenerating family member 1 alpha)
- ME2 (malic enzyme 2)
- CDK1 (cyclin dependent kinase 1)
- HERC5 (HECT and RLD domain containing E3 ubiquitin protein ligase 5)
- POLE2 (DNA polymerase epsilon 2, accessory subunit)
- MYBL2 (MYB proto-oncogene like 2)
- SLN (sarcolipin)
- ENO1 (enolase 1)
- DEFA5 (defensin alpha 5)
- CXCL14 (C-X-C motif chemokine ligand 14)
- COL5A1 (collagen type V alpha 1 chain)
- MELK (maternal embryonic leucine zipper kinase)
- SHCBP1 (SHC binding and spindle associated 1)
- IL13RA2 (interleukin 13 receptor subunit alpha 2)
- RBP1 (retinol binding protein 1)
- EFEMP1 (EGF-like fibulin extracellular matrix protein 1)
- TEAD4 (TEA domain transcription factor 4)
- COL1A2 (collagen type I alpha 2 chain)
- AKAP12 (A-kinase anchoring protein 12)
- IGFBP5 (insulin like growth factor binding protein 5)
- IGFBP3 (insulin like growth factor binding protein 3)
- EMX2 (empty spiracles homeobox 2)
- PCLAF (PCNA clamp associated factor)
- BIRC5 (baculoviral IAP repeat containing 5)
- ALDH1A3 (aldehyde dehydrogenase 1 family member A3)
- LAP3 (leucine aminopeptidase 3)
- IFIT1 (interferon induced protein with tetratricopeptide repeats 1)
- CDC6 (cell division cycle 6)
- AK4 (adenylate kinase 4)
- ACTA2 (actin alpha 2, smooth muscle)
- GINS2 (GINS complex subunit 2)
- STMN1 (stathmin 1)
- IFITM3 (interferon induced transmembrane protein 3)
- EFHD1 (EF-hand domain family member D1)
- ANP32E (acidic nuclear phosphoprotein 32 family member E)
- TOP2A (DNA topoisomerase II alpha)
- RGS4 (regulator of G protein signaling 4)
- CDC42 (cell division cycle 42)
- GNA11 (G protein subunit alpha 11)
- TMPO (thymopoietin)
- GYG1 (glycogenin 1)
- CENPU (centromere protein U)
- RRM2 (ribonucleotide reductase regulatory subunit M2)
- CCNA2 (cyclin A2)
- PAICS (phosphoribosylaminoimidazole carboxylase and phosphoribosylaminoimidazolesuccinocarboxamide synthase)
- PPP1R1A (protein phosphatase 1 regulatory inhibitor subunit 1A)
- CNN3 (calponin 3)
- NCAPG (non-SMC condensin I complex subunit G)
- KIF23 (kinesin family member 23)
- REG3A (regenerating family member 3 alpha)
- LMNB1 (lamin B1)
- VTCN1 (V-set domain containing T cell activation inhibitor 1)
- TYMS (thymidylate synthetase)
- PFN2 (profilin 2)
- ATAD2 (ATPase family AAA domain containing 2)
- ZFPM2 (zinc finger protein, FOG family member 2)
- LAPTM4B (lysosomal protein transmembrane 4 beta)
- DOK5 (docking protein 5)
- MCM3 (minichromosome maintenance complex component 3)
- IGHD (immunoglobulin heavy constant delta)
- YBX3 (Y-box binding protein 3)
- PTK7 (protein tyrosine kinase 7 (inactive))
- DTL (denticleless E3 ubiquitin protein ligase adapter)
- SMAD1 (SMAD family member 1)
- DONSON (DNA replication fork stabilization factor DONSON)
- S100A8 (S100 calcium binding protein A8)
- AURKB (aurora kinase B)

Gene set: LJP007 PC3 24H-SGI-1776-10
